LJP006 BT20 24H-WZ-4-145-0.37
Homo sapiens, Enrichr library LINCS L1000 Chem Pert

Set type: genes differentially expressed after treatment with a drug or compound
Resource: https://clue.io/

Up-regulated or higher (75):
- ABHD4 (abhydrolase domain containing 4, N-acyl phospholipase B)
- APOD (apolipoprotein D)
- ARL6IP5 (ARF like GTPase 6 interacting protein 5)
- ATP2B1 (ATPase plasma membrane Ca2+ transporting 1)
- ATP6V1A (ATPase H+ transporting V1 subunit A)
- BHLHE41 (basic helix-loop-helix family member e41)
- CCNG2 (cyclin G2)
- CD46 (CD46 molecule)
- CEBPA (CCAAT enhancer binding protein alpha)
- CES1 (carboxylesterase 1)
- CFB (complement factor B)
- CHN2 (chimerin 2)
- CLU (clusterin)
- COL3A1 (collagen type III alpha 1 chain)
- CRIP1 (cysteine rich protein 1)
- CTSL (cathepsin L)
- CYP4B1 (cytochrome P450 family 4 subfamily B member 1)
- EFNA1 (ephrin A1)
- ELF3 (E74 like ETS transcription factor 3)
- ERLIN2 (ER lipid raft associated 2)
- FGFR2 (fibroblast growth factor receptor 2)
- FOXJ3 (forkhead box J3)
- FXYD3 (FXYD domain containing ion transport regulator 3)
- FZD7 (frizzled class receptor 7)
- GLUL (glutamate-ammonia ligase)
- GRN (granulin precursor)
- HSPA1A (heat shock protein family A (Hsp70) member 1A)
- JADE2 (jade family PHD finger 2)
- KDM3A (lysine demethylase 3A)
- KLHDC2 (kelch domain containing 2)
- KLHL24 (kelch like family member 24)
- KRT19 (keratin 19)
- KRT23 (keratin 23)
- LXN (latexin)
- MUC1 (mucin 1, cell surface associated)
- MUC16 (mucin 16, cell surface associated)
- MVP (major vault protein)
- NEDD9 (neural precursor cell expressed, developmentally down-regulated 9)
- NRCAM (neuronal cell adhesion molecule)
- PBX1 (PBX homeobox 1)
- PBXIP1 (PBX homeobox interacting protein 1)
- PDCD4 (programmed cell death 4)
- PDZK1 (PDZ domain containing 1)
- PIP5K1B (phosphatidylinositol-4-phosphate 5-kinase type 1 beta)
- PLAAT3 (phospholipase A and acyltransferase 3)
- PLAAT4 (phospholipase A and acyltransferase 4)
- PLPP2 (phospholipid phosphatase 2)
- PLS1 (plastin 1)
- POSTN (periostin)
- PRKCD (protein kinase C delta)
- PTPN6 (protein tyrosine phosphatase non-receptor type 6)
- RAB11FIP1 (RAB11 family interacting protein 1)
- RABGAP1L (RAB GTPase activating protein 1 like)
- RARRES1 (retinoic acid receptor responder 1)
- RASSF2 (Ras association domain family member 2)
- RGS1 (regulator of G protein signaling 1)
- RNF103 (ring finger protein 103)
- RTN2 (reticulon 2)
- SCNN1A (sodium channel epithelial 1 subunit alpha)
- SEL1L3 (SEL1L family member 3)
- SELENOP (selenoprotein P)
- SLC11A2 (solute carrier family 11 member 2)
- SORL1 (sortilin related receptor 1)
- SWAP70 (switching B cell complex subunit SWAP70)
- TCIM (transcriptional and immune response regulator)
- TNFSF10 (TNF superfamily member 10)
- TPBG (trophoblast glycoprotein)
- TRIM22 (tripartite motif containing 22)
- TSC22D3 (TSC22 domain family member 3)
- TSPAN12 (tetraspanin 12)
- TTC39A (tetratricopeptide repeat domain 39A)
- VAMP8 (vesicle associated membrane protein 8)
- VTCN1 (V-set domain containing T cell activation inhibitor 1)
- WIPI1 (WD repeat domain, phosphoinositide interacting 1)
- YPEL5 (yippee like 5)

Down-regulated or lower (66):
CLEC2B, EIF5A, LAMB3, EGFR, SHMT2, TMEM45A, TGFBI, CTNNAL1, GPX3, EFNB2, JUN, IL13RA2, IFRD2, SERPINB2, NMU, CCN1, ALDH1A2, PLAU, RIOX2, FOSL1, ID1, MMP12, G0S2, NRP1, CD24,
HLA-DQA1, SFRP1, TNC, IER3, HLA-DQB1, HBEGF, NOP16, SLC43A3, ITM2A, AREG, AXL, SLC16A1, F3, MAP1B, S100A2, UPP1, ODC1, TUBB6, CAV1, IL1RN, DTL, ITGA6, IL1R2, CCND1, TNFRSF12A,
CLTB, FHL1, ADORA2B, GAL, PFKP, POLD2, FABP5, MAL, FYN, IMPA2, SRM, FGFBP1, TLCD3A, BZW2, WT1, PRSS23
